Cell-essential genes in LOU-NH91
Homo sapiens, BioGRID ORCS

Genes with a Scaled Bayesian Factor (BF) greater than 0 were identified as fitness genes (hits) for this cell line in this CRISPR screen. The modified BAGEL analysis computed gene-level BFs by the sgRNAs by averaging them instead of summing them. A 5% FDR threshold was used.

Cells: LOU-NH91 (Lung Cancer Cell Line)
Setup: Timecourse, 14 Days
Phenotype: cell proliferation
Library: Human CRISPR Library v.1.1 (CRISPRn, knockout, Cas9)
Format: Pool, negative selection
Genes scored: 17995
Analysis: BAGEL
Hit criterion: Score.1 (Bayes Factor) > 0.0
Study: Behan FM (2019), PMID 30971826

Hits (1453):
XAB2, SKIC8, WDR1, WDHD1, VCP, UBL5, UBA52, POLR1F, TOP2A, THOC2, TBC1D3F, SS18L2, SRSF3, SRP54, SRP19, SPC25, SNW1, SNRPG, SNRPF, SNRPE, SNRPD3, SNRPA1, SMU1, SF3B3, SF3B2,
SF3B6, SF1, SBDS, RRN3, RRM1, RPSA, RPS7, RPS4X, RPS3, RPS29, RPS28, RPS27A, RPS23, RPS20, RPS19, RPS18, RPS16, RPS15A, RPS15, RPS12, RPL7A, RPL7, RPL6, RPL5, RPL37A,
RPL36A, RPL36, RPL34, RPL32, RPL31, RPL3, RPL27A, RPL26, RPL24, RPL23A, RPL23, RPL21, RPL19, RPL18A, RPL17, RPL15, RPL13, RPL12, RPL11, RGPD6, RCC1, RAN, PUF60, PSMB3, PSMA6,
PSMA3, PSMA2, PRPF38A, PRELID1, POLR3B, POLR3A, POLR2K, POLR2C, POLR2B, POLR2A, PLK1, PKMYT1, PHF5A, ORC6, NUTF2, NPIPA5, NIFK, SNU13, CIAO3, NAA50, MFAP1, MED6, MCM7, LRR1, LCE1E,
KIF23, KIF11, HSPA9, HMGCS1, H2BC7, H2BC3, HINFP, GTPBP4, GSPT1, FAM86B1, ESPL1, ERH, EIF4A1, EIF1AX, EEF2, DTL, CSE1L, COPB2, COPB1, CDT1, CDK1, CDC7, CDC27, CCNK, BCL2L2-PABPN1,
AURKB, ADAR, ABCE1, ALDOA, GPI, CDC16, SPOUT1, COPZ1, NEDD8, SKIC3, GRB2, PHB1, PSMD2, RBM14, BIRC5, SEC13, RPA2, LSM3, WDR33, RPLP0, LSM2, ATP6V0C, BCL2L1, PLRG1, DDX54,
WEE1, SF3B5, SF3B4, PSMB4, POLD1, CNOT3, CRNKL1, PPIL2, PSMC2, DDX18, RBMX, IARS1, UBE2I, PCNA, GOSR2, VPS28, CCT3, DHDDS, RPL8, ERCC3, CHMP2A, ANAPC10, RPS21, RPS8, SF3A3,
RACK1, SARS1, PGD, MAK16, HNRNPK, SNRPD1, CPSF3, SKIC2, HNRNPU, PHB2, PAFAH1B1, POLR1B, RPL30, AQR, CTDP1, CCT8, PSMD11, CKAP5, HNRNPL, PSMA7, ERVW-1, RPA3, KIN, NCBP2, PES1,
PPAN, NOP16, SEC61A1, MDN1, PABPN1, RTF2, RUVBL2, SYMPK, DYNC1I2, MARS1, PSMC3, GTF2E2, PRC1, SRSF7, CDCA5, EEF1A1, LSM5, ARIH1, DARS1, PRAMEF6, WDR75, PPP1R10, YARS1, IMP3, NRDE2,
RANGAP1, ACTR10, RPS11, NUF2, HEATR1, PSMB6, RSL1D1, RRS1, PRKRA, POLR2F, EXOSC9, GINS1, RAD51, SART3, WDR43, EIF2B2, SMC4, RBM17, NUS1, CAPZB, NCBP1, NOP58, MED31, INCENP, AARS1,
POLR2H, SPDL1, PSMA1, PRPF19, EFTUD2, CCNA2, EIF1, TRAPPC3, TUBGCP3, FBXO5, POTEG, YAP1, PRPF31, ANAPC1, LAS1L, COPG1, SUPT6H, MED30, CDC5L, LSM4, EPRS1, EIF3F, ECD, EIF3A, RINT1,
INTS11, DBR1, LSM7, NOP56, EIF2B5, EIF2B4, NSF, RBM25, ATP6V1A, TSR2, PRPF38B, SPCS3, RPLP2, USP39, HAUS4, BRD4, TICRR, SRSF2, POLR2D, CHEK1, DHX8, DDX24, CDK9, CDC45, MAT2A,
ISCU, RPS5, TAF6, IGBP1, DDB1, TONSL, DHX15, EIF3I, CDC23, RPL10A, YRDC, SCFD1, EXOSC6, PSMB5, TMED10, SUPT5H, RSL24D1, PRIM1, POLR2G, MCM2, BRF2, CPSF2, SRSF1, KNL1, U2AF1,
EIF3B, ALG1L1P, CLP1, UBR4, DHX37, RRM2, STX18, SFPQ, DDX47, NUP93, DYNLRB1, MCM5, RBX1, MED4, GPX4, PRPF4, XRCC6, HAUS6, NCAPG, NIP7, ATP6V1B2, PSMC6, SNRNP200, ACTL6A, EIF3D,
RPL13A, NEDD1, NPAT, PSMB2, GAPDH, DUT, PSMD3, DNMT1, GTF2A1, USPL1, PRELID3B, DDX56, INTS9, BRF1, RPA1, NAT10, TCP1, SPC24, NARS1, EIF4A3, CTCF, MED11, PSMD6, SRBD1, SACM1L,
SNRPD2, EIF2S3, PSMB1, EXOSC3, PSMB7, SMG6, UFD1, POLR2E, NAPA, LARS1, SSRP1, GTF2B, ANAPC2, MCM6, GTF3C1, MZT1, CDC123, SEC61G, EGFR, PPP1R12A, TOPBP1, RACGAP1, RPLP1, RPL14, COPA,
SLU7, H2BC15, EXOSC8, PRPF8, DDX21, UTP4, EXOSC7, TFIP11, INTS4, BUD23, EXOSC4, CFLAR, LUC7L3, GTF2A2, KPNB1, NAA15, GOLGA6A, GNL3, NVL, AAMP, HAUS5, RBBP6, SDE2, NOPCHAP1, VARS1,
SAP30BP, PTPN23, RIOK1, KARS1, UTP15, SSU72, RPL27, U2AF2, HSPA8, TUT1, SRSF11, TUBGCP4, VIRMA, RPL18, ITGAV, GTF2E1, RPL35A, BCAS2, EXOSC2, CHMP4B, DONSON, ACTB, UBTF, SF3A2, RPS9,
PPP1CB, EIF2S1, CHERP, CCT2, YJU2, MED20, NSA2, NCAPD2, TRMT112, CDC20, EIF2B3, RCL1, PSMA5, CENPE, WARS1, HMGCR, LSG1, CCT7, TRAPPC8, RIOK2, NUP133, PGAM4, EIF3CL, WDR55, RPL4,
TUBA1B, WDR82, DEFB114, SLC39A7, EFL1, GINS4, PSMC1, WDR46, ATP2A2, RBBP8, FCF1, SRSF10, HAUS1, NUDT21, DDX10, SLC2A1, MYC, DYNC1H1, MPHOSPH10, RNF4, TXNL4A, RPS24, CHAF1B, BUD31, FAU,
RFC5, PMPCB, TSG101, EIF4E, CDK11A, IK, GPN1, BRIX1, NOL10, PNN, SNRPB, SMC6, CLSPN, ARCN1, RPS14, RUVBL1, LTV1, QARS1, RRP9, NOL9, POLR2L, RBM22, CDC6, TAF13, POLR3F,
CENPW, ISG20L2, BYSL, ATP6V0D1, POLR1C, RPL38, RPS13, POLE2, H2BC4, H2BC9, BNIP1, RAE1, CENPC, UBE2N, RPL7L1, YBX1, MED21, SNRNP70, SENP6, KAT8, TRAPPC11, ACTR2, SDAD1, CSTF3, CTR9,
MCM4, TPX2, CTDNEP1, H2AC14, WDR3, TRAPPC1, DKC1, UNC50, WDR18, KRTAP5-10, RPL35, MTREX, H3-4, DNAJC17, TARS1, CDC37, NUP160, NAPG, ORC1, PSMD14, POLD3, TAF10, FARSA, EIF3E, RPF2,
UTP18, CDC26, PWP2, EIF2S2, SFSWAP, H3C14, MMS22L, ATP6V1E1, RFC3, ARGLU1, PRPF3, PNO1, ETF1, UBAP1, ELOB, NUCLEOLIN, HAUS3, RPF1, TIMELESS, VPS25, BUB3, GINS2, ZNF830, CHD4, UPF2,
SF3A1, PRPF40A, RHOQ, TUBA1C, TLK2, CFAP298, PKM, INTS2, WDR70, INTS7, FECH, ANAPC4, TAF1, MEPCE, PPIAL4G, BOP1, SGO1, PPP1R2, NRF1, USP5, SUGP1, UBE2C, MED28, GNL2, GRPEL1,
MASTL, EIF5, SRRT, THAP1, USP37, NMD3, TRIM49D1, RHEB, RNGTT, MCM3AP, PHAX, DHX16, UBB, PCF11, LSM6, DHX38, FARSB, RPS6, UTP20, NGDN, DDX11, CHAF1A, NOP2, VCY, VCX,
RGPD2, GTF3C2, UTP6, SMC1A, RAC1, NOL7, CCNB1, TARDBP, NOC2L, RFC4, POLE, NLE1, NCAPH, HNRNPC, USP18, TAF12, YY1, RNF103-CHMP3, BMS1, TEAD1, CCT6A, ISY1, MED26, PAM16, MTBP,
ATP6V1H, PSMD4, PSMA4, YTHDC1, ATP1A1, H2BC11, ATP6V1G1, RRP15, GBF1, POLR2I, RABL2A, ALG11, PAK1IP1, EBNA1BP2, MED27, RPL37, TNPO3, POLR3K, DIS3L, ABT1, POLR3E, TUBGCP6, NUDT4, HSP90AB1, PSMD1,
EEF1B2, TRAPPC2, PLGLB2, PSMC4, TAF1B, KRTAP5-6, RNF113A, ACTR1A, ZCCHC9, RPP38, ABCF1, EIF3M, ZNF335, NDC80, INTS8, NSMCE2, U2SURP, SMC5, MED17, HSPE1, TRAPPC13, USP10, WDR5, ARL2, LSM11,
RNPS1, SMARCA5, NXF2, POMP, ZNG1A, LCE1F, CARS1, MCM3, CREBBP, CWC22, PTPN11, IMP4, CFL1, RPAP1, RAMAC, BORA, TRAPPC5, PPP1R15B, PDCD7, EIF3G, PREB, NOL6, CDC73, UTP25, CENPN,
RNF25, ACIN1, EIF3C, POTEI, EIF3J, RBM19, AKIRIN2, FAM32A, AHCTF1, CDCA8, NSMCE3, TRRAP, VCX2, SAP18, PRPF6, DCTN6, ANAPC5, CDC42, DTYMK, CDK2, BANF1, AURKA, EXOSC5, NACA, CMTR1,
SMC2, RBMXL1, RRP1, PFDN6, DIS3, GOLT1B, ESS2, MED22, ATP6V1D, NAA38, USP8, DNTTIP2, MT1E, KRTAP5-11, RPL22, XRN2, RNMT, NSL1, IPO11, TRIAP1, PCBP1, VDAC1, OTOP1, TUBGCP2, INO80B,
HEATR3, MAP2K3, H2AC6, SURF4, NOB1, RABGGTA, POTEM, SBNO1, RBBP4, DHX36, ELOC, NUP153, PISD, WBP11, PPIL4, POP1, CCT5, SIN3A, WBP1, SON, CEBPZ, HK2, SRPRA, MIX23, H2BC13,
GTF2H1, HDAC3, UTP11, PRAC1, CDK7, DMAP1, 729574, DCTN5, DPH3, POLA1, WDR12, NUP214, SPRTN, NUMA1, FOCAD, DDX27, BANP, HTATSF1, DIMT1, RRP7A, SEL1L, KRTAP4-2, RBM42, MAP3K7, TAF1A,
LCE1A, NAA20, EWSR1, FIP1L1, SRP9, TUBB, ANKLE2, TRNT1, GNL3L, GGTLC2, PSMD13, TERF1, PABPC1, RNPC3, COG1, TIMM13, DDX41, URB1, ATP6V1C1, KRTAP9-4, CHMP3, COPE, SUPT16H, GARS1, H2AB1,
TMA16, SHC1, CACTIN, PAF1, PFKP, MED29, SSX4, WDR36, DDX23, ZBTB35, EIF5A, WTAP, ARPP19, GINS3, YAE1, RPS2, TTK, PPP2R2A, RPAP2, FOSL1, TAF8, NOL8, AVEN, GTF2F2, POTEJ,
ZNF492, RNF14, POP5, UBE2D3, TMEM183A, NUP155, SLBP, SNRNP27, LMNA, ZNG1C, NFS1, GABPA, CIAPIN1, LCE2C, TIMM10, NASP, FSAF1, ZNF207, AMY1B, URB2, NUP62, AFG2B, PSMD7, ACTG1, ARPC4,
BRD2, NCAPD3, NBAS, UBA1, MTOR, H2AC17, HAUS8, XRCC5, BCCIP, ANAPC11, NUP58, DSN1, POLR1A, EIF6, LCE2D, UBA2, IPO7, TOP1, PARL, KRTAP21-1, NRBF2, KRTAP4-11, TIPIN, AFG3L2, PA2G4,
HAUS2, SVBP, PRP4K, H2AC12, DDX51, PPP4C, TBC1D20, PPIA, MRTO4, RPS6KB1, GET3, GAR1, CHMP6, NPLOC4, MYH9, SYF2, UBE2NL, PRPF18, HARS1, FMC1-LUC7L2, TAF2, SEH1L, AATF, POLA2, UBE2M,
ZMAT2, SRP14, PSMD12, ARPC3, NUP107, ZNF407, SUGT1, KANSL2, FCGR1BP, FKBP1A, BACC1, NOP14, UBE2L3, MED7, SF3B1, CRIPTO, MAP1LC3B, TOMM22, CCDC59, SNAPIN, DDX52, TEX10, ATP6V0B, INO80, INTS3,
ZC3H13, DDX46, RBMX2, SMC3, MRPS21, UPF1, IFITM3, ALYREF, ENY2, TM9SF3, ZNHIT6, KCMF1, PDRG1, H3C13, NFYC, GTF3A, CENPL, TOMM40, BNIP3, PELP1, H3-3B, LIMS3, CCAR1, ZNF730, CRCP,
PIK3CA, CD3D, SLC35B1, RFC2, PNISR, CSDE1, ILF3, NUP50, RFC1, SRP68, NOL12, GTF2H2C, RPP40, RPL28, CRKL, LONP1, DHFR2, USP36, RABGGTB, CCNH, ARMC10, SNAPC3, PPP2R3C, RNF8, DYNC1LI2,
NAA25, AK4, SMG5, H4C11, PGP, XPO1, PNMA6A, LIMS4, CEP290, SLC25A5, PTMS, MAGED4, ESF1, SRFBP1, H2BC6, PLA2G4B, PPP1R7, H2BC8, HSPA13, HCFC1, GTF2IRD2B, TOP3A, RTF1, RARS1, TSR1,
HNRNPH1, PELO, SMG1, ERCC2, DNAJA3, PPP1CA, COX20, ZNF85, PPP2R1A, NOTCH2NLA, RAB1A, NOP53, THOC5, PZP, HSPA5, NOM1, YPEL5, DAD1, TAF7, DDX6, CEP192, IKBKG, MT1B, NUP205, CLNS1A,
RMP64, TPR, DDX5, HAUS7, MCM10, EIF4G2, SRP72, TPI1, DNM2, KIF14, COPS8, ING3, MAX, RPP14, CPSF1, SRCAP, TAF1C, SNRNP35, NUP85, BET1, NFATC2IP, DCTN2, AP1S2, SURF6, MCPH1,
PAPPA, NHP2, MED8, IGLON5, VPS26A, LIN52, DRD5, PPP1R8, RBM8A, SNRNP25, PSMD8, SCG5, GPN3, CBX3, RBM10, KCNJ9, ZNF431, INTS1, ANKRD36, RPTOR, GGTLC1, SCARF1, ZNF593, NOLC1, CELSR2,
TUBG2, MIXL1, MED14, PRAMEF22, AVPR1A, TM2D2, PPRC1, VNN2, EEF2KMT, NSMCE1, CCDC174, DHX9, KRTAP12-4, WDR25, BLTP1, SCAF1, ZNF532, CENPK, NOP10, COPS5, NDUFB3, SLC9B1, BRD8, ARHGAP11A, POLD2,
THOC1, TBP, PLG, PNPT1, NFE2L3, OPA1, NFYB, LTO1, LSM10, TBL1XR1, CNTN1, ZNF212, MAD2L1, DDX3X, MYO1G, ACTR3, EGR2, UQCR11, PFDN5, GEMIN7, RPS10, PLK4, NKAP, SSX2, KIF20A,
ADH5, HBS1L, MDGA2, FAM25A, PIP5K1A, OGT, GIGYF2, MYBBP1A, PCNP, MMAA, KRTAP5-1, DDX20, RPE, BPTF, SOD1, SEM1, COX17, MBTD1, HIGD1A, LIN9, METTL14, HPCAL1, BCAP31, FITM2, MED12,
NAIP, SPANXA2, SSB, CTNNBL1, NOP9, GMPPB, CDC40, PLAC9, RAB18, TUBGCP5, BMP2K, MIS18BP1, PAXBP1, RELA, RPL26L1, H2BC12, NUP54, RALBP1, HSP90AA1, SLX4, TINF2, H2AB3, TOR1AIP2, TBCC, CTU1,
ITGB5, ELP4, PIGY, NUFIP1, MRGBP, MED18, RDM1, NCAPG2, PCID2, TMA7, PRAMEF2, BTAF1, EIF4G1, LSM12, INTS6, EIF1AY, NAA10, ZNFX1, DDX55, SOX30, SPRR1B, FAM91A1, LILRA6, POLR3C, BUD13,
ELP3, AGAP6, ASCC3, PIK3CG, MRPL34, RAD17, PRMT1, CPSF6, H2AC25, MS4A7, PTMA, C2CD4D, CENPM, SMG7, DUXA, DENR, BAK1, ATAD2, VPS18, LHX5, NELFB, SLF2, COG3, SLC25A38, NCAPH2,
NDC1, CATSPERT, NELFA, CRLS1, TGS1, EIF2B1, SNIP1, PRR23D1, PPP4R2, UTP14A, KRTAP21-2, TEKT4, UGP2, NRBP1, GOT2, RAB6A, STRAP, RB1CC1, SUDS3, ARF4, DNAJC8, GAREM1, NUBP1, KRTAP4-6, AKR1B15,
RPAP3, DIAPH3, ELAC2, MED10, PFN1, PAGE2, ADIPOR2, PGAM1, ZNF486, HNRNPA1L2, TRMT10A, KLRC2, TAFAZZIN, KRABD4, LCE5A, C19orf53, OLA1, ATL2, CIT, KAT5, FAM133B, KRTAP5-8, IQCB1, RGPD1, RHOG,
MLST8, EIF5AL1, TDRKH, HSD3B1, SNRNP48, FAR2, INTS5, BRCA2, LGALS9, VTI1B, RAB28, HNRNPA3, CCNL1, SSX1, COPS6, KRTAP5-3, ZBED11, SPCS2, DNAJA1, RAP1B, KIF18A, THOC7, VPS50, ARMC7, BCLAF1,
USE1, HRK, DPY19L1, PRB1, H2AC16, H3C11, A1CF, UBQLN4, SKA1, TANGO6, SCYL1, ILK, COG4, CADM4, CORT, KIAA2013, GPR61, LSM14A, MOS, TFEC, ZSCAN18, EOLA1, NUP98, ANKAR, EPC1,
BMF, SUMO4, PMPCA, AKIRIN1, PFDN2, ICAM5, ZC3H18, PDCD11, RBBP5, GM2A, RBM39, MRPS5, ARPC2, CUL3, FBL, NDUFB9, ATRIP, HMCN1, FDX2, COXFA4, KISS1, MAGEA9B, SPECC1L, DPPA3, PCBD2,
SP110, TRIM72, IMMT, ABRAXAS1, CNOT1, ZNF141, CEP55, UFC1, SPAG5, MTA2, ATP5MG, NUPR2, UBC, SKA3, BCAP29, UBE2V1, SSX5, SLC39A10, PDPK1, COPS2, SMIM3, GTF3C3, FUNDC2, LST1, SFTA2,
STXBP5L, USP17L5, ZDHHC18
